Organism: Homo sapiens
Source: Harmonizome dataset Tahoe Therapeutics Tahoe 100M Perturbation Atlas
Set type: drug perturbation
Association: gene-drug perturbation associations by differential expression of gene following drug perturbation
Measurement: gene expression by RNA-seq

Increased expression (100):
HSP90AA1 RPS12 RBPJ RPS3 KMT2C HSP90AB1 ZNF292 HNRNPU RPS6 EIF3A NR2F1 ZNF608 DST JMJD1C NPM1 SET PTMA XPO1 ARFGEF3 NAP1L1 RPL37A FMNL2 KTN1 HSPD1 MATR3
SERBP1 NEBL ENO1 ATRN EGLN1 NUP58 KIF5B KMT2E TAF1D GBE1 CSDE1 COL5A2 ATP11A MXI1 WSB1 RPL17-C18orf32 KDM3A RPS17 DNAJC5 SYNE2 SLF1 ARID2 PIAS2 ENAH TNPO1
EFNA5 LRBA RPL26 NFIA RPL13A ID3 TTC3 UBR5 OGA CHD7 HACD3 RAD21 SRRM2 MED13L GRID2 RAPGEF2 CADM2 RPL12 PCBP2 RPL18 FAM162A ANP32B KIF13A SPTBN1 ALDH7A1
KDM2A ATP5F1A LSM14A P4HA1 ANKRD12 HNRNPR FNBP1L AKAP9 WDR43 CHD1 RPL7 TAF15 DNAJC1 CAMTA1 CTDSPL2 NGLY1 ESYT2 PUM2 YEATS2 WWC2 ARHGAP5 MEF2A DHX15 PRKRIP1 EEF2

Decreased expression (100):
GAPDH, ERBB4, RAD51B, IMMP2L, CTNNA3, RIGI, STAT1, TENM3, ACTG1, SCD, IFI6, APBB2, EIF4G3, HNRNPA2B1, HSPA5, EGR1, MTHFD1L, LARP4B, DDX5, LOC112694756, H1-0, SETX, HSP90B1, ZNFX1, PTPRG,
PARP14, DENND1A, OSBPL10, CAPZB, FUS, EIF4A1, FBXO11, MT2A, HMGB1, ZNF644, PFN1, RCC1, TIAM2, AGO2, VCL, CRK, AGAP1, ATP5F1B, TAPBP, STAT3, TRIP12, CDK12, PPP1R10, GLG1, LIN28B,
SRSF3, HDAC4, RPL28, RPS15, EXOC4, ATP9A, RERE, VTI1A, IARS1, FARP2, TAS2R14, CANX, MLIP, MASTL, ACACA, TUBB4B, SALL4, HUWE1, INTS6, UBC, ADARB1, NDRG1, NRG1, ASNS, ZNF407,
TBC1D22A, SLC38A2, MSH4, KDM6B, PRRC2B, HCFC1, UBR4, CARS1, CCDC91, CDKAL1, SNX14, FASN, NHLRC2, ATG7, RPS11, ENOSF1, EHMT1, SND1, BRIP1, LRPPRC, FBXL7, WDR27, TET3, POLA1, TUBB

Set: Ralimetinib dimesylate_C-33 A
Ralimetinib dimesylate perturbation in C-33 A cell line (Tahoe Therapeutics)
